Organism: Homo sapiens
Source: Enrichr library LINCS L1000 Chem Pert
Set type: genes differentially expressed after treatment with a drug or compound
Resource: https://clue.io/

Up-regulated or higher (55):
IFNA14 GGCX HAVCR1 TFDP2 DSG2 ASRGL1 BMP3 GYG2 DTNA EIF5A IGHM ZXDB JUN ARHGAP28 CHRNB1 C5 BTD RBM15B SSBP2 GDI2 CNOT6 VWA7 CPA2 ATP8B2 GYG1
GMDS ARHGAP32 ACRV1 ADH5 EPN2 CORT PREPL KLK13 AHR UBR7 ADGRE5 DLEC1 CLEC7A CCL25 KRT4 LSM14A ABR ACAA2 CDHR1 HBB MAIP1 KLHL20 ARPC4 NRF1 DECR2
RPA2 GLP2R HAX1 EAF2 NOS2

Down-regulated or lower (38):
AAK1, ADGRB1, AGL, AKAP13, ALX3, AQP1, ASGR2, ATG3, ATP2B2, BAHD1, BCAT1, BCAT2, CACNA1I, CACNB1, CALM1, CCL5, CDK1, CENPN, CMPK1, CNOT4, CPNE3, DAG1, DKC1, DNAH3, DNPH1,
DNTTIP2, DPY19L2P2, DUSP3, EIF4B, EPHA3, HLA-DRA, ITCH, KNOP1, LINC01565, STX1A, TBP, TIMM9, TMEM267

Gene list: CPC016 HEPG2 6H-cyclosporine-10.0
